Set: A549 CELECOXIB 100NM 24H
Species: Homo sapiens
Database: Enrichr library Sciplex Drug Perturbation Signatures 2025
Set type: genes differentially expressed after treatment with a drug or compound
Resource: https://jaspar.elixir.no/

Up-regulated or higher (498):
APLP2 FAM120A EP400 SLC7A6 ERGIC1 TLN1 FLNB TK1 NAA15 ATRX RBM47 NRCAM GLMN PPIB DHX29 MACROH2A1 MAP4K3 RPS3 TSR1 CANX SFTPA2 COL5A2 CHCHD2 PFKP PSD3
CRADD UBR4 UBR3 CCAR1 MTCH2 STEAP2 HECTD1 SCAPER HNRNPR SPATS2L KRT81 MYO1B ZNF500 ADNP DST ATP6V1E1 VPS13C GAPDH KRT18 MAP1B SMG1 SMC4 KANSL1 AHNAK PLEC
PFN1 LRRFIP1 ABTB2 MAP2K5 HACD3 NRG1 SMIM44 PPM1G CCND1 MYO10 GSR CLASP2 NDRG3 FADS2 RPS19 NCOA3 VPS4B PRKCA NETO2 TOP1 EIF4A1 KIF18A TAOK1 UBE2H IGF1R
DDX42 ALDH1A1 SMARCC1 KANK1 SMYD4 XRCC5 UBE2R2 SLC35F3 GCLM EIF3K RBBP8 CEP350 GNPDA1 POLR1A MYO5A CENPF VEZF1 CALR PHF20 TIMD4 ECE1 ISG20L2 ATG7 TNFRSF1A DOCK10
HSP90AB1 KTN1 KDM2B VPS13A LRP8 TAF15 SFSWAP DDX39B GXYLT1 TRIM56 JAK1 RPL35 ATXN1 FBL PA2G4 KPNA2 GLG1 CLSTN1 DPYSL2 CRIM1 PHF21A GPC6 GPBP1 TNFRSF10D NT5C2
DDX46 PRMT5 GOLGA4 TUBA1B POTEF BCL2L13 WDR70 DNMT1 AQR MARCKS HSP90AA1 URI1 EVI5 PTPN3 SNRNP200 ACTR1A TGFB2 AKAP13 RNFT2 ATAD5 SASH1 GSTP1 RLF CCNB1 KSR1
LAMC1 SS18 CPLX2 CNOT1 RPS5 RNASE12 SRBD1 TPI1 GPRIN3 TRIOBP ASH1L GTF2F2 RPL26 RPL4 EZH2 TFRC FTL KNTC1 ASPM PSMD1 F5 RPS8 CBX1 SMAD3 PRR14L
TOM1L1 SFPQ PHLPP1 RPLP2 SLMAP HNRNPU ANLN UBE2L3 NUDT19 KDM2A KIF4A HSP90B1 PNN KRT7 ANKFY1 NEIL3 PSMD2 FNBP4 USP37 RSL1D1 IARS1 EEA1 PACSIN2 ACTN4 CKAP5
FAM222B KIF23 ZFP36L1 BRI3BP BRCA1 PHC3 KPNB1 ZFHX3 TCF7L2 CMIP DDX17 NRDC LAPTM4B MAST2 CD81 LASP1 NRF1 ATF7IP EEF2 GPHRA MYO1E SIPA1L3 TMEM44 CBX3 TNFAIP8
ARHGDIA LRPPRC COX15 SGPP1 TCF12 IGBP1 TEAD1 MAML2 ASTN2 CAPNS1 UBA2 RTN4 MAPKAP1 PDCD11 GGNBP2 TKT SOCS5 JPT2 IRF3 PRRC2C LMTK2 HADHB FOXM1 COX5B TANC1
ELMO1 MAVS NKAIN3 PPFIA1 ADGRG6 DGLUCY ASAP1 RBMS1 CORO2A LIMD1 RBMX SRP72 FCHO2 RAB2A STK32B NR3C1 GRID1 SPTBN1 NRP1 EHD2 STIP1 GPBP1L1 KIF2A PCSK5 GEN1
SLC75A1 KIRREL3 MRPL12 NSMCE2 PBRM1 HIBADH AFF4 ARL6IP6 LATS2 MICAL3 KAT6A FMNL2 COG1 MTCL2 UIMC1 HPCAL1 PIGG IL18 ZSWIM6 NIPBL GSPT1 TMEM167A POLE2 IKBIP LARP1
DDX27 RAB10 PROC ANXA2 CENPP NUP214 MAP7 SPSB1 LSM14A VEGFC NPLOC4 PHF12 PTDSS2 RRM2 TAGLN2 PRPF6 GSE1 SMARCA5 SAE1 CAVIN1 POLK FTSJ3 GLIS3 PAWR HNRNPD
SETD5 KIF20B WBP11 GPC1 MKI67 RBM12 TOMM20 DDOST PKM FBXL20 RRP7A FTO CCT3 TUBB TMEM116 GLI2 RPS7 TCERG1 CASTOR2 CLHC1 NARS2 CNIH1 SMC1A PIGN DLG5
BIRC2 SSH2 MDN1 CUEDC1 SNW1 AHNAK2 CALM2 EXO1 IGF2BP1 KLF7 CEACAM6 RSF1 NCAPG2 CDK5RAP2 ARSL NCAPD2 BAZ2A OGT ARHGEF11 CPNE4 N4BP1 NAMPT POLE HNRNPF RAPGEF1
ABTB3 RPL18 EIF4G1 KATNIP OSBPL2 YARS1 MRTFB RRP12 MESD RIC8B MED13L MAP4 TOP2A NRIP1 TMSB4X WDR62 UBN1 ASCC3 ANAPC11 SERPINE1 MRC2 ECT2 DDX24 RNF213 SEMA3C
KMT2E ITSN1 AOPEP SPTAN1 CADM1 EIF2S3 L3HYPDH GIGYF2 NUP98 CDC42BPA SAMD1 HORMAD1 GANAB GRB2 RARS2 HNRNPA1 MAP3K5 DNAJA1 COL18A1 RPS27A GOLGB1 AKAP9 RHOT1 MPZL1 ZNF706
VPS72 AGFG1 MORC4 PEX26 PRSS23 ALDH3A1 ZNF609 LARS1 LMO7 PTGES3 DNAJC5 SRSF7 STK24 RUSC2 GNB1 LDHA SFT2D2 ABL2 ROCK1 PHKA2 AGK SLC16A1 SBNO1 TIA1 XRN1
G3BP1 GPR135 PRPF38B PTK2 LAMTOR4 PDIA6 SLC25A21 SLIT3 R3HDM1 PTPN11 DOCK5 WWC1 DENND4A GBE1 HMGA2 MSH2 LYRM4 NAP1L1 FTH1 POLR2L DNAJC13 SNX5 SNX2 ELOVL5 ZNF367
FDFT1 ACTR3 SF3B3 HUWE1 NBAS MYOF TUBB4B PIK3C2A ACTG1 NUP107 PCSK6 SRRM2 FLNA RBFOX2 MGST1 HNRNPA2B1 EPRS1 KHDC4 POLR2A EIF3A TASOR2 TUBGCP2 TRAPPC13

Down-regulated or lower (500):
AARS1, ABCC1, ABCC2, ABCC3, ABCC4, ABCG2, ABI1, ABI2, ACAP2, ACIN1, ACOD1, ACOT9, ACSL3, ACTN1, ADD3, AGAP1, AGO3, AGPAT3, AGR2, AIMP2, AKAP12, AKR1C1, AKR1C2, AKT3, ALKBH5,
AMIGO2, ANAPC5, ANKRD44, ANO6, ANXA4, ANXA7, APP, APTX, ARF1, ARHGAP1, ARHGAP12, ARHGAP24, ARHGAP26, ARHGAP32, ARHGAP5, ARHGEF2, ARL15, ARL4C, ARRB1, ARRB2, ASPH, ATAD2B, ATF6, ATOSA, ATP2A2,
ATRN, ATXN10, ATXN3, B2M, B4GALT1, BAG1, BAIAP2L1, BCAS3, BCL2L1, BCLAF1, BICC1, BIRC6, BLTP1, BMPR1A, BMPR1B, BPTF, C2CD5, C5, CA12, CACNA1D, CADM2, CAMK1D, CAPN7, CCDC57, CCNT2,
CCNY, CD44, CDA, CDK13, CDK19, CDR2, CEP95, CERS6, CFDP1, CFLAR, CHD9, CKAP4, CLASP1, CLU, CNTN1, CNTNAP3, CNTNAP3B, COG5, COL4A5, COP1, COPA, COX8A, CPSF7, CRACD, CSNK1A1,
CTBP2, CTNNA1, CTSD, CTSL, CUTA, CUX1, CYB5B, CYBC1, CYP24A1, CYSTM1, DCBLD2, DENND5B, DGKH, DHRS3, DIS3L2, DKK1, DNAJC10, DNAJC16, DNAJC7, DOCK1, DOP1B, DPP8, DSTN, DUSP16, EEF1D,
EFCAB14, EFNA5, EGLN1, EHBP1, EIF1, EIF2AK3, EIF3H, ELF2, ELF3, ELP4, EML4, EPB41L5, EPS8, ERC1, ERC2, ERI3, ETF1, ETNK1, EVA1C, EXOC4, EXOC6, EXT1, EZH1, EZR, FAM107B,
FAM133B, FBXL17, FCHSD2, FGA, FGD6, FGG, FHIT, FILIP1, FLOT2, FLVCR1, FN1, FNDC3A, FNDC3B, FOXK2, FOXO3, FOXP1, FRMD3, GAN, GAREM1, GCNT3, GFPT1, GOLM1, GOSR1, GPATCH8, GPCPD1,
GPR39, GPR75-ASB3, GPX2, GRAMD1A, GTF2IRD1, H2AC6, H6PD, HADHA, HCFC1, HDAC8, HDLBP, HIP1, HMGCS1, HP1BP3, HSPA9, IDH1, IGFBP3, IGSF1, INO80D, INTS2, INVS, IPO7, IRS2, ITGA3, ITGB5,
ITM2C, ITSN2, IWS1, JARID2, JDP2, JMJD1C, KAT6B, KCNH8, KDM5A, KIAA1671, KIAA1958, KIF3C, KLF13, KLHDC4, KPNA6, LANCL1, LARP4B, LGALS12, LIN54, LIN7A, LITAF, LLGL2, LNPEP, LPGAT1, LPP,
LRMDA, LRP10, LRP12, LRRK2, LTBP3, LTBR, MAGED1, MAGI2, MAML3, MAP2K4, MAP3K14, MAP3K2, MAP3K20, MBD4, MBNL1, MCU, MDM4, MECP2, MED13, MEGF8, MEGF9, MELTF, MFSD6, MLPH, MPRIP,
MRPL13, MTMR12, MTUS1, MUC5AC, MUC5B, MYO1D, NAA25, NAA50, NDUFS8, NEB, NEDD4, NEK1, NEK7, NEK9, NF1, NFAT5, NFIA, NHERF1, NKTR, NQO1, NR2F2, NSD2, NTN4, NUP210, NUP62,
OGA, OLA1, OSBPL10, OSBPL9, OSGIN2, OSTM1, P4HB, PAFAH1B1, PAPPA, PARD3, PATJ, PAXBP1, PBX1, PCDH9, PCDHB16, PCED1B, PCGF6, PCLO, PCYOX1, PDE10A, PDE3A, PDE4D, PDE8A, PDIA3, PDLIM5,
PEAK1, PERP, PHF20L1, PHGDH, PIBF1, PIKFYVE, PLCB1, PLCB4, PLD5, PLEKHA5, PLEKHA7, PLEKHH2, PM20D1, PMEPA1, POLR3B, PON2, POU2F1, PPM1A, PPP1R12B, PPP2R3A, PPP2R5C, PPP3CA, PPP4R1, PRDX1, PRICKLE2,
PRKAA1, PRKCI, PRKCSH, PRPF8, PSMD5, PSME3IP1, PTGR1, PTGS2, PTK2B, PTP4A2, PTPN12, PTPRK, R3HDM2, RAB1A, RACK1, RAP1GAP2, RARRES1, RBM39, RBM41, RBM6, RCOR3, RERE, RFX3, RHEB, RHOA,
RHOF, RHPN2, RIN2, RNASE1, RNF13, RNF145, RNF157, RNF19A, ROBO1, RPH3AL, RPL28, RPL6, RPL7A, RPN2, RPRD2, RPS16, RPS18, RPS6KA3, RRAS2, RRBP1, RSBN1L, RTTN, S100A4, S100A6, SCARB2,
SCD, SCN8A, SDC1, SEC11A, SEC22A, SEC24C, SECISBP2, SERINC5, SETBP1, SFXN5, SH3D19, SH3KBP1, SHANK2, SHTN1, SINHCAF, SKAP2, SLC12A2, SLC1A5, SLC23A1, SLC2A6, SLC39A6, SLC45A4, SLC7A5, SLK, SLTM,
SMAD2, SMARCB1, SMG6, SMIM14, SMOC1, SND1, SNX8, SOCS4, SOS1, SOS2, SP3, SPATS2, SPPL2A, SPPL3, SQSTM1, SREBF2, SRSF10, SSH1, ST3GAL2, STAT3, STRN3, STT3B, TACC1, TANK, TAOK3,
TBC1D8, TCF25, TCP11L1, TENT2, TFCP2, TGIF1, THOC2, THSD4, THSD7A, TIMP1, TIPARP, TMBIM6, TMEM123, TMEM135, TMEM164, TMOD3, TMSB10, TNRC18, TNRC6B, TNS3, TOPBP1, TP53, TPD52, TPM4, TRAF3,
TRIM28, TRIO, TRIP12, TRIP4, TRPM7, TSG101, TSLIG1, TTC28, TTC7A, TXN2, UBE2D3, UBE2E3, UBQLN1, UBXN4, UCK2, UGGT1, UNK, USP22, USP34, USP36, UTP20, UXT, VCL, VIM, VPS51,
VPS54, WDR36, WDR59, WIPF1, WNK1, WRN, WWOX, WWP1, WWTR1, XPNPEP3, XPR1, XRN2, ZBTB20, ZC3H14, ZFAND5, ZFP36L2, ZHX2, ZKSCAN1, ZMYM4, ZNF254, ZNF496, ZNF618, ZNF638, ZNF652, ZNRF3
